Gene set: PEMT
Species: Homo sapiens
Database: Harmonizome dataset CM4AI KOLF21J CRISPRi Gene Perturbation Atlas
Description: phosphatidylethanolamine N-methyltransferase. Phosphatidylcholine (PC) is the most abundant mammalian phospholipid. This gene encodes an enzyme which converts phosphatidylethanolamine to phosphatidylcholine by sequential methylation in the liver. Another distinct synthetic pathway in nucleated cells converts intracellular choline to phosphatidylcholine by a three-step process. The protein isoforms encoded by this gene localize to the endoplasmic reticulum and mitochondria-associated membranes. Alternate splicing of this gene results in multiple transcript variants encoding different isoforms. [provided by RefSeq, May 2012] (NCBI Entrez Gene Database, 10400)
Set type: gene perturbation
Association: gene-gene perturbation associations by differential expression of gene A following perturbation of gene B
Measurement: gene expression by RNA-seq

Increased expression (231):
H2BC1, C5orf52, TPPP3, SNAI2, ANKS4B, LTBP2, NKAPL, PDZRN4, POPDC2, DMRTC1B, PXDC1, GDF6, C4BPA, PCDHGA7, PAX3, ADTRP, BPIFC, IGFL4, TRPM8, CFP, UCN, ADRA2A, KCNE1, C9orf152, CAPSL,
C1orf141, CYP26C1, PXT1, IRAG2, PI16, IL18R1, RXFP2, ZNF503, TM4SF1, KLRF2, HEATR9, SDR9C7, FGL2, CD1C, SKOR2, OTUD6A, NRROS, LRRC61, PTGER4, CACNG1, TDRD6, GMFG, GNG13, TRIM74, GPR22,
KCNJ9, KCNJ1, FETUB, TNFSF10, GFAP, SSMEM1, GDNF, GRIA2, SPINK14, CFHR4, ZC3H11C, ALDOB, GBP1, GPR35, ACER1, RD3, PDC, CEACAM8, FAM90A12, SLC2A2, SELE, CCN5, TBC1D3I, C20orf204, H4C14,
MINDY4B, CFAP107, GARIN6, GARIN4, CATSPERZ, DUSP29, IFIT1B, SLC25A2, VSX2, ACTL10, IZUMO1, RS1, OR2A5, GRXCR1, USH1G, TAS2R5, PDILT, BBS5, MAG, LRRC71, TARM1, OOSP1, CREB3L3, KCNT1, MYH15,
AWAT1, OR11A1, LRIT3, NTRK1, KRT72, PRR35, CRHBP, RGS11, CTSS, CA5A, FNDC8, ENDOU, NACA2, ALAS2, CIDEA, TSPAN32, OR1B1, TMIGD2, C9orf50, TECRL, PAGE2B, SLC7A4, TRIM7, LCT, EBLN1,
SAMD5, PLA1A, ZCCHC12, KISS1, NT5DC4, RBM24, VWA3B, COX7B2, F2RL2, HMGCS2, GOLGA6A, WFDC5, FCRL6, LRRIQ3, GLOD5, NTN5, C11orf97, CD8A, CFI, BHMT2, DDX53, DIO1, VSX1, TAS2R13, KCNA5,
ANGPTL4, CHRNB3, CRTAM, SP5, MEIG1, PCDHGA11, CD3G, CIB3, NKX6-2, ARGFX, MYOZ2, FOXF2, ERVV-1, PMCH, HIC1, IGFL2, OR52N4, TTC16, TENT5C, IFI35, NDUFAF2, MMP19, CRTC2, HYCC2, FRMPD1,
ATP6V1E1, PWWP2A, RNASEL, TSPAN5, THOC5, RNF217, ARHGAP25, ARMC6, SOX15, NRIP2, SNPH, MSX1, SERPINB4, ICAM4, CYP2F1, P2RY8, SYCP1, FNDC7, ARMC2, KIAA0513, LAP3, PLA2G4A, OPRK1, LIFR, AK5,
ANXA6, DNAJC14, OVOL3, TRAPPC2, CPLX4, ATP2A2, PLPP5, GAPVD1, SYNJ2BP, RNF208, ACTMAP, MED12L, MIF, ABCA9, CDC5L, CD2AP, ALG14, CXXC1, BYSL, RBM47, GRM8, BRAP, DAZAP1, DHX36, SLC2A1,
ISCA1, MEX3A, TMTC3, ZNF154, THEM4, SLC25A19

Decreased expression (104):
MYL3 GRM2 CRYBA4 SNX31 PLA2G10 CXCR5 CYP2A6 CH25H KRT17 OR9H1 RUFY4 LURAP1L HCRTR1 SGPP2 PADI1 SHISA3 SUPT7L ZNF804A GJA9 IL21R GBX2 LRRC24 PTH1R C17orf114 GPR149
PRM1 ARMCX5-GPRASP2 TXK SLC22A31 SLC22A2 GSN ZNF572 UBE2G1 FMO1 PQBP1 PDCL2 ZFP28 WBP2NL PRSS50 AKT2 ATP5F1D ZC3H15 SNRPB DNAH14 FSCN1 KCTD17 SSC4D ABCF2 SLC5A11 CFAP100
LINC02983 SIK1 APOA1 PCDH7 ZNF112 GMEB1 CORT DNAJC5G RGPD5 MMUT TSNAXIP1 HTR1D KLF16 AFAP1L2 CFAP74 ZFAND1 RHOBTB3 RWDD4 GRHL2 AOC3 LOC124904542 PSPC1 ZNF2 FAIM ZNF682
LSM10 RALGPS1 PDE6D CYCS ALKBH7 SCARB2 DNAH17 RAB17 ADRA2B ELP6 NPIPA6 XG FSD1 HYAL1 MASP1 CCAR2 SKP1 TARBP2 PELI2 RNF32 FBXO5 TOB1 SOCS1 BLVRB ZNF607
SAXO4 DLD UBLCP1 CYTH2
